# CRCGN014_HEPG2_24H:L03

Organism: Homo sapiens
Source: Harmonizome dataset Carcinogenome Chemical Perturbation Carcinogenicity Signatures
Set type: small molecule perturbation
Association: gene-small molecule perturbation associations by differential expression of gene following small molecule perturbation
Measurement: gene expression by L1000 assay

l-ascorbic acid 40.0 um perturbation at 24 h in HEPG2 (Carcinogenome)

Increased expression (156):
INPP4B, MYLK, UBQLN2, NUP133, RRS1, GPER1, JADE2, HLA-DRA, MAPKAPK2, NUDT9, PLSCR3, DDX42, LOC122526780, CYCS, SMAD3, ANO1, NUDCD3, CCNA1, PPP2R5E, CSK, NUDT18, PABPC4, NSDHL, PODXL, RPS6KA1,
CYBA, IRS1, TACC1, GPX7, DET1, CASP7, UQCRC2, CDK5, CXCL2, GDE1, SPIN2B, IMPDH1, GNAI1, CEP57, UCP2, ZDHHC7, CAPN9, RPIA, CHMP6, ARPC1B, RALGDS, CCNG1, GSTK1, TRIM8, EIF4A1,
GARS1, TFG, PCSK1N, SPON2, DOLK, MAN2A1, PIP4K2A, NARS2, MIDEAS, PIM2, PITPNC1, SLC4A1AP, RHBDF2, MTDH, ASPHD1, DAAM1, OXCT1, RAB38, RDH14, ZNF706, TRAPPC6A, FASTK, GET1, CHKA, CASC3,
UBE2O, PPP1CC, SPDL1, CCNC, C2CD2, DNAAF2, SAP30L, NADSYN1, AGO1, CCL21, BACE1, ZIC1, VIPAS39, TCFL5, TESK2, TAX1BP3, STAT3, PABPC3, TMEM126B, KCNN2, IL1RAPL1, POP5, SPCS2, TRIM44, UBE2E3,
IRF1, KLC1, PTH1R, CCT8, DENND4B, ALG8, UGT2B17, CCNE2, PDIA6, IRAK1, TP53I3, SLC25A6, PGR, AHSA1, EIF2D, HNRNPA2B1, GPR88, DNM1, OPRK1, TCTA, CDV3, REPIN1, SNX17, KPNA2, PDLIM1,
PIMREG, RTL8C, SMC6, CHD3, PRDX4, IMMT, SAP130, FZD2, CSTF2, PTDSS1, CTSK, ANKRD11, MARCKSL1, NMNAT2, RAP2A, KATNIP, SEC11A, AMPD2, MPDU1, PGCKA1, HNRNPH2, PSMG1, RAMP1, CMC2, QPRT,
GTF2A2, XPO7, MINDY1, TERT, SLC45A2, FCMR

Decreased expression (379):
DNAJA3, POLR2I, PCNA, CHMP4B, HMGCS1, TLR4, RFC2, ZNF146, KIF16B, COX6B1, ALDH1B1, ADGRB2, CAB39, PAM16, CDH4, FN1, CAPNS1, DCK, ZNF816, ATG7, CLEC5A, ECI1, STEEP1, ERV3-1-ZNF117, APOC1,
CCNDBP1, SLC18A2, NUP155, ZNF835, KCTD17, S100A9, OSMR, SETD5, NSFL1C, TMBIM4, UNC13B, SERPINB10, GPC4, UBOX5, GPR18, HAUS5, PAFAH1B2, FBLN2, LIN37, TCTN2, GOLPH3L, ERO1A, CORO2A, COLQ, AP5S1,
CYP4F12, CXCR2, TBCB, PEF1, KLF8, GSTCD, NR1H4, HOXC11, ZFP30, TSHB, TMEM147, TNIK, ALLC, FBXO22, CSTA, DEFB126, TNFAIP6, OVOL2, CDC37L1, GSAP, ADGRG3, GAREM1, RYR1, MTCL1, PLSCR2,
IKZF2, IPPK, DDRGK1, CCN6, PRDM13, GPRIN2, NXT1, ZNF343, SLC17A1, CYP19A1, POF1B, VPS50, NME8, PTPRZ1, IL13RA2, CCL27, ACOX3, BHLHE40, INTS11, TM6SF1, PLA2G3, GALNT15, CLEC4E, MNDA, GK,
TUBB6, ETV7, AIG1, COPZ1, LSM14A, HELLS, OSER1, ADAMTS6, TFB1M, KCNK7, ITPR1, SLC39A2, PRSS53, WDR83OS, TWIST1, SOX9, SERHL2, POU2F3, LUZP4, EDAR, MCM6, HSD3B1, TBX4, STEAP4, EFNA3,
FCER1A, KIF26B, ACAP2, ATG101, INSL4, ABCD3, MAP3K8, BTBD3, DAPP1, SYTL3, ZNF253, PGRMC2, TMEM8B, P2RY1, PRDM5, MKS1, EIF2B5, OTULINL, RBM42, WDR18, SCHIP1, SYNPO2, CRYM, NME6, DGCR6L,
ZNF571, TCL1B, KRT33B, CYB5A, USF2, PSORS1C1, CA9, PXDC1, SERPINB7, BMX, SNX15, FAM50B, HMGXB4, MEFV, HHEX, BRINP2, TNFSF10, ATP13A3, CHIA, LRCH3, BRIX1, OR2B6, CYP11A1, GBE1, TMEM265,
PRKG1, MAPK9, SFTPD, FAM204A, CPPED1, WDR41, ELANE, LPCAT3, DYNLT1, FZD1, SPINT4, GGTLC1, SLC16A4, SLC19A3, MAP3K19, SFTPC, ALPK1, CETN1, ATP9B, BUD31, RPGRIP1L, PON3, CARD14, TLX1, SLC22A5,
STRA6, DUOX1, C4A, PRR14L, PSORS1C2, CAPZA1, FAM174C, LTA, DDR1, ITPKC, TGFBR1, SEC24C, CPA4, TRIM22, PRODH, SCARB2, TMEM267, LMO7, MTHFD2L, RASSF9, HRH4, SPRING1, DSG3, LIM2, CINP,
PHEX, MED31, FBN1, FRAS1, PLA2G7, POLA1, INSIG2, ST7L, POPDC2, SCD5, CD207, OAZ3, FPR3, KCNV2, SLC1A3, CRELD1, ST8SIA4, RRH, MAGEA4, MIMS2, APBB2, VASH1, CDK5RAP2, PDCD5, EPB41L5,
SLC1A4, PIBF1, UBA2, PSMD8, CACNA2D2, KCNMB3, SLC25A16, TGM5, IFNGR2, TTC33, PIK3C2B, NCKIPSD, SCN9A, PAQR4, MCC, RBX1, BNIP3, CLDN1, RRM1, MGAM, CYP4F8, SNRPB, KCNJ12, SLC8A1, OR1E1,
SIPA1L3, FOXC2, EGLN3, NYX, MANSC1, IDH3B, PSG4, PCDHB8, MAGEC3, OR7E24, SNX5, SNRPB2, DAPK2, ANOS1, PTK6, STK32B, NMBR, RUBCNL, INSL3, MMP7, KRTAP2-3, TMEM59L, COQ4, WASHC5, ANKH,
CIRBP, ZNF430, CLBA1, COL1A2, BMP2K, IFIT2, TRIM16, TXNDC9, NCK2, RBM48, SLC4A5, GNG12, DYNLRB1, KIAA0319, ANKRD6, ST6GALNAC5, MS4A2, DYRK4, SULT1C4, MMP27, GAL3ST4, RALY, MARCHF1, RUVBL2, KIR2DL5A,
ATF7, ACTL6A, CHIT1, SYN1, PLCD1, SAMSN1, FCHO1, ENG, P4HB, PSTPIP1, HESX1, OSGIN2, RABGEF1, LRRC31, CLDN18, TLCD3A, GALP, SCN4A, IL18R1, CCDC6, GPATCH1, SPOUT1, FAM246A, CYP4F3, SLC30A3,
DSG1, ZFR2, ZNF557, ETV4, ABCC4, RNASEL, BCL10, CXCR1, CRNKL1, PLA2G4C, DDAH1, IMPACT, DOCK5, LHCGR, ITGAV, IL36A, RPAIN, KRT1, BMAL1, CCDC57, CNKSR1, SERPINB8, TAS2R13, TRAPPC13, BBOX1,
CLPP, KPLCE, CD19, TIMM44
